Organism: Homo sapiens
Source: Enrichr library LINCS L1000 Chem Pert
Set type: genes differentially expressed after treatment with a drug or compound
Resource: https://clue.io/

Up-regulated or higher (66):
AAGAB, ADAMTS2, ADGRB3, AKT1, AKT3, APOC4, APOE, ARHGAP25, ARHGAP35, ART3, ARTN, ASGR2, ATP9B, ATXN7L1, AURKA, BABAM2, BAIAP2, BLK, BLNK, BLOC1S1, BRCA2, C9, CALM1, CAPRIN2, CASP6,
CCDC92, CD164, CD3G, CD55, CD6, CD7, CD84, CDC14A, CDK1, CDKN2D, CENPF, CENPN, CEP97, CHKB, CREBBP, CYB5B, DNAAF2, DNAH3, DUSP1, EHD1, EVA1B, GABRA4, GATA3, GPATCH8, INPP4B,
ISOC1, KYAT3, RAB27A, RETREG2, SCP2, SIKE1, SNCA, SPTAN1, SQOR, STK10, TP53, ZNF862, ZSCAN12, ZSCAN16, ZYX, ZZEF1

Down-regulated or lower (70):
ACLY ARHGEF18 ATP5F1D BAG3 BNIP3 C2CD3 CALU CAT CCNE2 COCH COL4A3 CXCR5 CYTH1 DCAF11 DLEC1 ENDOU EZH2 FRMPD4 GNPAT H2BC8 HSPG2 HTR2C HTR5A IFNA14 IFNGR1
IGFALS IKBKE IL12A IMPDH1 INPP5D IPPK IQCH IQSEC3 KATNA1 KDM4A KDM5B KIR3DL1 KLK13 KRT19P2 MAB21L1 MCUR1 MTHFD2 NPAS2 NPHS1 NPM1 NPM3 NUP88 PATJ PDE4DIP PHC1
PLA2G2E PPIB PPID PPP1CA PPP2R3B PRAMEF12 RB1 SIRT3 SYTL2 TAF4 TBC1D1 TEAD3 TEX264 TGM2 TM6SF1 TRPM3 ZFAND5 ZNF492 ZWILCH ZWINT

Gene set: CPC013 VCAP 24H-BRD-A57107094-10.0
